Set: BRD-M86331534_BJM-ctd2-9_PL21_6.0_h_10.0_um
Species: Homo sapiens
Database: Harmonizome dataset LINCS L1000 CMAP Signatures of Differentially Expressed Genes for Small Molecules
Set type: small molecule perturbation
Association: gene-small molecule associations by differential expression of gene following small molecule perturbation
Measurement: gene expression by L1000 assay

Increased expression (159):
CYTIP, BEX4, SLC38A1, MEST, PMAIP1, ST18, PDGFRA, SAT1, SLC2A6, ARL4C, SGK1, A2M, SSPN, EPAS1, LMO4, DLK1, NFIL3, AKR1C3, RYBP, FSD1, ASS1, MT1X, CD52, AREG, NFKBIA,
MT1G, RNF128, SLC6A8, ZBED2, BTG3, IFITM1, EPHX1, SPRY1, SQSTM1, PRNP, JUND, TFRC, GOLT1B, NPTX2, SCGB2A2, FEZ1, SEC14L1, SERINC5, GPM6B, CHI3L1, CA2, ATF3, MT1M, DNAJB2, HOPX,
PTGDS, CLIC5, SCGB1D2, HSPA2, SCGB2A1, PLVAP, ATF5, STC1, ETS2, ENPP4, CAMK2N1, CADM1, IER3, MIR22HG, TCEAL9, WIPI1, MREG, 1060P11.3, GDF15, SLC14A1, PTGER4, CRIM1, KYNU, DDIT4, IGHM,
TSPAN7, SLC16A6, PLIN2, PLA2G2A, DNAJC6, CLEC2B, MAFF, IL1B, TIPARP, MT1E, COL4A5, PCK1, MT1H, DDIT3, SGCE, CXCL8, BHLHE41, MT1F, IL1R1, MT2A, PTN, MCOLN1, PAPSS2, JUN, MMP12,
C5AR1, G0S2, S100A9, GPNMB, H2AC6, TOB1, RCAN2, FHL1, C3, RGS2, RGCC, VWF, CDC50B, APOD, ANGPTL2, DNAJB9, COL15A1, HBB, FXYD6, SPARCL1, TUBB2A, SOCS2, WFDC1, CAV1, GPR37,
CXADR, EGFR, PEG10, ADM, FTH1, SLC35F2, NAMPT, EGLN3, COL4A2, BACE2, NTRK2, TRIB1, FZD5, GEM, SLC38A2, RARRES2, TMSB15A, CPE, PLPP3, ACKR3, MT1HL1, TFAP2A, CA4, EREG, OLFM4,
S100P, PERP, ASNS, FPR1, S100A8, JUNB, IGFBP5, PDE2A, CD9

Decreased expression (78):
ACACA, ACLY, ACTN1, ADK, ALCAM, ARPC1B, ASCC3, AZU1, BCL2, BDH1, BST2, CDC25B, CDH2, CEBPA, CENPF, CTPS1, CTSG, DCPS, DDX3Y, ECPAS, EDEM1, ELANE, FAR2, GANAB, HAUS4,
HSPA8, HSPD1, ICMT, IMPDH2, IPO5, JPT2, KIF20A, LAMC1, LOX, MAN2B1, ME2, MLEC, MYC, MYO10, MYO6, NETO2, NIT2, NME4, NNT, NR3C1, NUP210, PCYOX1L, PEBP1, PLA2G15, PLAC8,
PLK1, POLG2, PRKCB, PRKCD, PRMT1, PSPH, PTDSS1, RGS4, RHOA, RNASE2, RPL31, RUVBL2, SELL, SLC39A6, SORD, SRM, ST3GAL6, TCN1, TIMM13, TLE1, TMED3, TOP2B, TUBB, UBE2G2, UBE3C,
USP4, VDAC1, YWHAB
